Gene list: Zidovudine-1540 mg/kg in Corn Oil-Rat-Heart-5d
Species: Rattus norvegicus
Database: Enrichr library DrugMatrix
Set type: genes differentially expressed in rat or human cells and tissues after a compound
Resource: https://ntp.niehs.nih.gov/drugmatrix/

Up-regulated or higher (315):
Abi3bp Acaa2 Acadm Ackr3 Acsl1 Acss2 Actr10 Adamtsl4 Aifm1 Akr1a1 Aldh3a1 Aldh3a2 Aldh6a1 Amfr Ankmy2 Anp32e Aoc3 Apoa1 Arf4 Arl8b Atp1b1 Atp2b1 Atp5f1a Atp5f1c Atp5f1d
Atp6v1c1 Atp6v1h Baz1b Bckdhb Bmpr2 Btf3 Calm2 Calm3 Canx Casq2 Cavin1 Cavin3 Ccdc47 Ccdc80 Ccl6 Ccni Ccnt2 Cd48 Cd74 Cdipt Cdk11bl1 Cdk19 Cdv3l1 Cert1 Chmp6
Cib1 Cidea Cipc Ckm Clk3 Clk4 Clp1 Clpx Clu Col2a1 Commd8 Copb2 Cox7a2l Cpd Csde1 Cstb Ctsf Cul3 Cxxc5 Dab2ip Dcn Dctn5 Dcxr Ddi2 Ddit4l
Decr1 Degs1 Dlg1 Dnaja2 Dnajc9 Dnpep Dohh Dpp7 Dus1l Dusp7 Dync1i2 Dync1li2 Ece1 Eif2s1 Eif5 Emc10 Fabp1 Fabp2 Fam162a Fbxo11 Fbxo9 Fhl2 Fmnl3 Fos Fundc1
Gask1b Gda Gdi2 Gja1 Glul Gnao1 Golga4 Gpx3 Grn Gstp1 Guk1 Hbs1l Hcfc1r1 Herpud1 Hmga2 Hmgn1 Hnrnpk Hprt1 Hrc Hspa5 Htra3 Ibsp Id3 Igfbp5 Immt
Inpp5a Ip6k1 Itga7 Itgb1 Ivd Kank1 Kat2b Kcnk3 Klc1 Klf4 Kmt5c Lamtor2 Laptm4b Larp4b Ldha Ldhal1 Lgals3 Lman1 Lmod2 LOC100125365 LOC690109 Lrp1 Lrpap1 Ltbp4 Lzts2
Macrod1 Maf1 Man2c1 Map2k1 Mfap5 Mfge8 Mfn2 Mgat1 Mgmt Mgp Mllt6 Mpc1 Mrfap1 Mrpl16 Mrpl30 Mrpl41 Mrpl43 Mrps35 Mtx2 Mxd4 Mybpc3 Nap1l4 Ndufb11 Nek9 Nf1
Nfe2l2 Nfib Nomo1 Npm1 Nptxr Nrbp2 Nrep Nudt4 Pcbp1 Pccb Pde4dip Pdp1 Pgam1 Pgm5 Phldb1 Pkig Pklr Plcd3 Plcg1 Plekhg5 Plod2 Plpp3 Pmvk Pnpla2 Pole4
Ppfibp1 Ppp1cb Ppp1r3c Ppp1r9b Ppp2ca Ppp2cb Prap1 Prkd3 Prodh1 Psenen Psma4 Ptgfrn Ptpn11 Puf60 Pxmp2 Pyroxd2 Rab5if Rab6a Rere Rhot1 Rnasek Rnf10 Rnf114 Rpl10 Rpl6
Rps11 Rps15 Rps20 Rps6 Rps8 Rrad Rraga Rtl8a S100a16 Samm50 Sccpdh Scn7a Scoc Sdcbp Sds Sec11a Secisbp2l Selenop Septin4 Sfr1 Sfrp2 Sft2d2 Sgcb Sh2b1 Slc12a7
Slc25a4 Slc40a1 Slc6a8 Slco2b1 Sln Snn Snrpb Snw1 Snx2 Sorbs1 Sparc Sparcl1 Spcs3 Src Srsf11 Stk10 Sts Stx6 Sugp2 Sulf2 Sumo3 Sytl2 Tagln2 Taldo1 Tbc1d2b
Tcp1 Tfam Timp2 Tmem126a Tmem38a Tmem50b Tmod1 Tmpo Tnni3 Tomm20 Tpt1 Trappc2 Trim35 Trim72 Tsc22d1 Tsc22d4 Tspan3 Tubb4b Txnip Ube2b Ube2g1 Ubl3 Ubqln1 Uhrf2 Use1
Usp28 Vdac2 Vegfa Wbp1l Wbp2 Wdr13 Wls Wsb2 Xpo7 Ybx3 Zbtb7a Zeb1 Zfand6 Zfp330 Zfp36l1

Down-regulated or lower (285):
Abra Acadl Acat1 Acp6 Acta1 Acta2 Adamts1 Adora3 Akr1b1 Akt1 Akt2 Alas1 Alas2 Alpk3 Ankrd46 Aqp7 Araf Asic3 Atf3 Atp5mc1 Atp5mc2 Atp5mc3 Atp5mf Atp5pb Atp5po
Baat Bag3 Banf1 Bola3 Bri3 C19h1orf198 C1h11orf58 C1qbp C20h6orf136 Ca14 Casq1 Cav1 Ccl2 Cd36 Cep85 Cfl1 Chchd3 Chpt1 Chrac1 Churc1 Cisd1 Cisd3 Clns1a Cmbl Commd9
Copz2 Coq10a Coq3 Coq7 Cox10 Cox5a Cox6a2 Cpt2 Cryab Crym Cs Csrp3 Cxcl9 Ddx24 Dek Dennd5a Depp1 Dhrs11 Dmac1 Dnajc15 Dot1l Dram2 Dsp Dusp3 Dyrk2
Eci3 Egln3 Eif2s2 Eif4a1 Ephx2 Etfb Fars2 Fech Fh Fhl1 Flna Fmc1 Folr1 Gadd45a Galnt2 Gclm Ghdc Glod5 Golga7 Got2 Gpihbp1 Hacd1 Hadh Hadhb Hccs
Hdip1 Hfe HIAT1 Hikeshi Hltf Hmgb1 Hopx Hrg Hspb6 Hspb7 Hspb8 Idh3g Ifngr1 Il16 Inha Inhbe Irf7 Irf9 Isca1 Isyna1 Jtb Kcna2 Kgd4 Khdc4 Klf9
Pnp Kmt2b Ldhb Lmcd1 Luc7l2 Lum Mdh1 Mdh2 Med1 Mef2a Mlycd Mpst Mrpl15 Mrpl17 Mrpl18 Mrpl27 Mrpl4 Mrpl42 Mrps18b Mrps23 Mrps33 Mtm1 Mtpn Myadm Myh9
Naxe Ndel1 Ndufa3 Ndufb10 Ndufb5 Ndufb7 Ndufb8 Ndufs2 Ndufs7 Ndufv2 Nedd8 Nit2 Nlgn2 Nme2 Nnt Obscn Ola1 Oxa1l Pabir1 Pacsin2 Palm2akap2 Park7 Pcca Pdcd6ip Pdk4
Pdlim1 Pdlim3 Penk Perp Pfdn1 Pgk1 Phlda1 Phospho1 Pkdcc Pkp2 Pla2g5 Plaat3 Plbd1 Plec Pln Popdc2 Ppa1 Ppp1cc Ppp1r14c Ppp2r1b Prdx1 Prdx2 Prkar1a Prph Psma6
Psmb7 Psmc2 Psmd11 Psme1 Ptcd3 Ptp4a3 Pts Qki Raly Rangrf Rbmx Rcan2 Resf1 Retreg1 Retsat Rex1bd RGD1561181 Rhoa Rnf7 Rpl29 Rpl32 Rpl35a Rps17 Rps19 Rps3a
Rsl1d1 S100a9 Sars1 Scn1b Sdhb Sdhd Sh2d3c Sh3bgr Slain2 Slc25a3 Slc25a30 Slc35f5 Slc38a2 Slc4a1ap Smyd2 Sorbs2 Sptbn1 Stard7 Swi5 Tars2 Tcea3 Tceal9 Tcf4 Tfrc Tgm2
Timm17a Timm23 Tle5 Tln1 Tmcc2 Tmed2 Tmed9 Tmem256 Tmem65 Tnfrsf12a Tnfsf12 Tnks2 Tnni3k Tnnt2 Tns1 Tob2 Tpd52l1 Tpm1 Trappc2l Ttc19 Tuba1b Tubb5 Ubqln4 Ugp2 Unc119
Uqcc2 Uqcrc2 Uqcrh Urod Usp14 Vegfb Vim Vps25 Vps29 Xirp1
